OKADAIC ACID
Homo sapiens, PTMsigDB

Category: sites that change under a drug in P100 assays

Proteins with sites that go up (94):
- ABI1 (abl interactor 1): S323 up
- AJM1 (apical junction component 1 homolog): S109 up
- ALS2 (alsin Rho guanine nucleotide exchange factor ALS2): S1335 up
- ARHGEF12 (Rho guanine nucleotide exchange factor 12): T736 up
- ATAD2 (ATPase family AAA domain containing 2): S41 up
- ATAT1 (alpha tubulin acetyltransferase 1): S276 up
- ATRIP (ATR interacting protein): S518 up
- ATRX (ATRX chromatin remodeler): S316 up
- BAD (BCL2 associated agonist of cell death): S99 up
- C8orf33 (chromosome 8 open reading frame 33): T19 up
- CAMKK2 (calcium/calmodulin dependent protein kinase kinase 2): S511 up
- CCDC8 (coiled-coil domain containing 8 subunit of 3M complex): S142 up
- CEP131 (centrosomal protein 131): S78 up
- CEP170 (centrosomal protein 170): S359 up
- CFAP97 (cilia and flagella associated protein 97): S488 up
- CFL1 (cofilin 1): S3 up
- CHAMP1 (chromosome alignment maintaining phosphoprotein 1): S311 up; S214 up
- CNOT12 (CCR4-NOT transcription complex subunit 12): S672 up
- CPEB2 (cytoplasmic polyadenylation element binding protein 2): S89 up
- DCAF1 (DDB1 and CUL4 associated factor 1): S1000 up
- DDX20 (DEAD-box helicase 20): S268 up
- DDX46 (DEAD-box helicase 46): S804 up
- DTNA (dystrobrevin alpha): S662 up
- ENSA (endosulfine alpha): S83 up
- ERC1 (ELKS/RAB6-interacting/CAST family member 1): S21 up
- FAM76B (family with sequence similarity 76 member B): S193 up
- FGD1 (FYVE, RhoGEF and PH domain containing 1): S135 up
- FOXK2 (forkhead box K2): S398 up
- FRMD6 (FERM domain containing 6): S542 up
- GFPT1 (glutamine--fructose-6-phosphate transaminase 1): S261 up
- GIGYF2 (GRB10 interacting GYF protein 2): S30 up
- GTF2F1 (general transcription factor IIF subunit 1): T389 up
- H1-2 (H1.2 linker histone, cluster member): S36 up
- H1-3 (H1.3 linker histone, cluster member): S37 up
- H1-4 (H1.4 linker histone, cluster member): S36 up
- HERC2 (HECT and RLD domain containing E3 ubiquitin protein ligase 2): S2454 up
- HMGN5 (high mobility group nucleosome binding domain 5): T31 up
- HSPB1 (heat shock protein family B (small) member 1): S15 up
- HUWE1 (HECT, UBA and WWE domain containing E3 ubiquitin protein ligase 1): S3555 up
- INPP5F (inositol polyphosphate-5-phosphatase F): S123 up
- INTS1 (integrator complex subunit 1): S13 up
- KLC2 (kinesin light chain 2): S610 up
- LMNA (lamin A/C): S546 up
- LMNB1 (lamin B1): T20 up
- LRRC41 (leucine rich repeat containing 41): T327 up
- MAP2K2 (mitogen-activated protein kinase kinase 2): T394 up
- MINDY4 (MINDY lysine 48 deubiquitinase 4): S352 up
- MKI67 (marker of proliferation Ki-67): S1937 up; T401 up
- MLF2 (myeloid leukemia factor 2): S238 up
- MPRIP (myosin phosphatase Rho interacting protein): T542 up
- NCOA5 (nuclear receptor coactivator 5): S29 up
- NELFE (negative elongation factor complex member E): S51 up
- NFRKB (nuclear factor related to kappaB binding protein): S298 up
- NOP56 (NOP56 ribonucleoprotein): S563 up
- PABIR2 (PABIR family member 2): S119 up
- PAK2 (p21 (RAC1) activated kinase 2): S141 up
- PARN (poly(A)-specific ribonuclease): S557 up
- PDS5A (PDS5 cohesin associated factor A): S1097 up
- PFKFB2 (6-phosphofructo-2-kinase/fructose-2,6-biphosphatase 2): S466 up
- PHACTR2 (phosphatase and actin regulator 2): S560 up
- PHC2 (polyhomeotic homolog 2): S701 up
- PHLDB1 (pleckstrin homology like domain family B member 1): S563 up
- PLEC (plectin): S4386 up
- PLEKHA5 (pleckstrin homology domain containing A5): S855 up
- PNN (pinin, desmosome associated protein): S66 up
- PPP1R15A (protein phosphatase 1 regulatory subunit 15A): S143 up
- PRP4K (pre-mRNA processing factor kinase PRP4K): Y849 up
- PSMA5 (proteasome 20S subunit alpha 5): S56 up
- PUM1 (pumilio RNA binding family member 1): S209 up
- PXN (paxillin): S85 up
- RANBP2 (RAN binding protein 2): S1509 up
- RPL30 (ribosomal protein L30): S10 up
- RPS6KB1 (ribosomal protein S6 kinase B1): S441 up
- SENP3 (SUMO specific peptidase 3): S44 up
- SF3B2 (splicing factor 3b subunit 2): S307 up
- SGO1 (shugoshin 1): S468 up
- SH2D3A (SH2 domain containing 3A): S145 up
- SH3GL1 (SH3 domain containing GRB2 like 1, endophilin A2): S288 up
- SMAD1 (SMAD family member 1): S132 up
- SMC5 (structural maintenance of chromosomes 5): S35 up
- SND1 (staphylococcal nuclease and tudor domain containing 1): S781 up
- SPTBN1 (spectrin beta, non-erythrocytic 1): S2169 up
- SYNPO (synaptopodin): S784 up
- TNS1 (tensin 1): S915 up
- TRPS1 (transcriptional repressor GATA binding 1): S573 up
- U2SURP (U2 snRNP associated SURP domain containing): S67 up
- UBAP2L (ubiquitin associated protein 2 like): S609 up
- WDR44 (WD repeat domain 44): T219 up
- WDR62 (WD repeat domain 62): S1123 up
- WDR74 (WD repeat domain 74): S361 up
- ZFP36 (ZFP36 zinc finger CCCH-type): S186 up; S60 up
- ZMAT4 (zinc finger matrin-type 4): S121 up
- ZNF318 (zinc finger protein 318): S1896 up
- ZNF462 (zinc finger protein 462): T1008 up

Proteins with sites that go down (72):
- YY1AP1 (YY1 associated protein 1): S724 down
- FLYWCH2 (FLYWCH family member 2): S21 down
- SSH3 (slingshot protein phosphatase 3): S9 down
- CTCF (CCCTC-binding factor): T518 down
- SOX5 (SRY-box transcription factor 5): T131 down
- OCIAD1 (OCIA domain containing 1): S123 down
- TAF3 (TATA-box binding protein associated factor 3): S297 down
- MRGBP (MRG domain binding protein): S195 down
- MVB12A (multivesicular body subunit 12A): S170 down
- ZCCHC8 (zinc finger CCHC-type containing 8): S695 down
- CDK1 (cyclin dependent kinase 1): Y15 down
- SNIP1 (Smad nuclear interacting protein 1): S52 down
- HNRNPU (heterogeneous nuclear ribonucleoprotein U): S4 down
- BAZ1B (bromodomain adjacent to zinc finger domain 1B): S349 down
- CDK12 (cyclin dependent kinase 12): S423 down
- U2AF2 (U2 small nuclear RNA auxiliary factor 2): S2 down
- ZMYND8 (zinc finger MYND-type containing 8): S406 down
- JADE3 (jade family PHD finger 3): S566 down
- SENP6 (SUMO specific peptidase 6): S221 down
- SH3BP1 (SH3 domain binding protein 1): S550 down
- MTFR1L (mitochondrial fission regulator 1 like): S238 down
- BRIP1 (BRCA1 interacting DNA helicase 1): S206 down
- SEPTIN7 (septin 7): T426 down
- DNTTIP2 (deoxynucleotidyltransferase terminal interacting protein 2): T61 down
- DPYSL3 (dihydropyrimidinase like 3): T509 down
- FLNA (filamin A): S1084 down
- ZRSR2 (zinc finger CCCH-type, RNA binding motif and serine/arginine rich 2): S384 down
- MAP7D1 (MAP7 domain containing 1): S232 down
- MARCKS (myristoylated alanine rich protein kinase C substrate): S163 down
- BET1L (Bet1 golgi vesicular membrane trafficking protein like): S9 down
- URI1 (URI1 prefoldin like chaperone): S372 down
- SRCAP (Snf2 related CREBBP activator protein): S1859 down
- CCNL1 (cyclin L1): S374 down
- MBD3 (methyl-CpG binding domain protein 3): S85 down
- RBMX (RNA binding motif protein X-linked): S284 down
- NUMA1 (nuclear mitotic apparatus protein 1): T2000 down; S1840 down
- SMG7 (SMG7 nonsense mediated mRNA decay factor): S781 down
- ZNF609 (zinc finger protein 609): S578 down
- TRAFD1 (TRAF-type zinc finger domain containing 1): S470 down
- LRRFIP2 (LRR binding FLII interacting protein 2): S328 down
- SLTM (SAFB like transcription modulator): S421 down
- TERF2IP (TERF2 interacting protein): S203 down
- LARP1B (La ribonucleoprotein 1B): S60 down
- MAPRE1 (microtubule associated protein RP/EB family member 1): S155 down
- PPP6R2 (protein phosphatase 6 regulatory subunit 2): S771 down
- ACIN1 (apoptotic chromatin condensation inducer 1): S561 down
- PPIG (peptidylprolyl isomerase G): T358 down
- RBBP5 (RB binding protein 5, histone lysine methyltransferase complex subunit): S497 down
- MAP3K2 (mitogen-activated protein kinase kinase kinase 2): S153 down
- GPRIN1 (G protein regulated inducer of neurite outgrowth 1): S75 down
- XRCC1 (X-ray repair cross complementing 1): S241 down
- PLIN3 (perilipin 3): S241 down
- RB1 (RB transcriptional corepressor 1): S249 down
- SLC17A5 (solute carrier family 17 member 5): S3 down
- HNRNPUL2 (heterogeneous nuclear ribonucleoprotein U like 2): S655 down
- RSL1D1 (ribosomal L1 domain containing 1): S392 down
- BAG3 (BAG cochaperone 3): T406 down
- SMARCC2 (SWI/SNF related BAF chromatin remodeling complex subunit C2): S302 down
- ADD1 (adducin 1): S465 down
- ANKRD17 (ankyrin repeat domain 17): S1940 down
- RPS6KA3 (ribosomal protein S6 kinase A3): S715 down
- CLIP1 (CAP-Gly domain containing linker protein 1): S204 down
- MEPCE (methylphosphate capping enzyme): T213 down
- DPYSL2 (dihydropyrimidinase like 2): T509 down
- SRSF11 (serine and arginine rich splicing factor 11): S449 down
- CCDC88A (coiled-coil and HOOK domain protein 88A): S1417 down
- SNX17 (sorting nexin 17): S440 down
- HELZ (helicase with zinc finger): T1296 down
- LRRC47 (leucine rich repeat containing 47): S431 down
- SAFB (scaffold attachment factor B): S604 down
- AMPD2 (adenosine monophosphate deaminase 2): S168 down
- MAPKAPK5 (MAPK activated protein kinase 5): T368 down

Proteins with sites that go both ways (6):
- CCNYL1 (cyclin Y like 1): S344 up; S95 down
- LARP1 (La ribonucleoprotein 1, translational regulator): S774 up; S548 down
- ANAPC1 (anaphase promoting complex subunit 1): S355 down; S688 up
- SRRM1 (serine and arginine repetitive matrix 1): S450 up; S874 down
- SRRM2 (serine/arginine repetitive matrix 2): S1694 down; T2409 up
- AHNAK (AHNAK nucleoprotein): T4564 up; T4766 up; S5830 down; S135 down; T5824 down
